CPC006 DV90 6H-isoliquiritigenin-10.0
Homo sapiens, Enrichr library LINCS L1000 Chem Pert

Set type: genes differentially expressed after treatment with a drug or compound
Resource: https://clue.io/

Up-regulated or higher (71):
NREP, CEP68, VAMP4, CD4, FASN, H2BC8, EP300, RETREG2, CLU, CAPN10, CEP97, ZNF329, NPY, CDC42SE1, ZWILCH, BSPRY, CDC45, ALDOC, HLF, ITIH4, MELK, AKAP8L, IFT81, CLN3, MEAK7,
CDC40, LAP3, SYNGR3, CD81, DNAH17, ATAD2, DCAF11, AQP1, DCLK1, NPHS1, DICER1, AKAP9, IGKC, ENSA, MIA2, ERGIC3, PHGDH, PGM1, FOXC2, PRB1, PTK2B, SH3BP5, CASKIN2, HSPH1, CDH10,
HHEX, ACO2, CETN1, GOLGA2, CD69, HSP90B1, HLTF, AMZ2, CENPC, FBXO9, TNFAIP8, HEBP1, OR10J1, NTRK2, RENBP, TCERG1, KCNMA1, CHD8, LYRM1, ATP11B, AKAP13

Down-regulated or lower (54):
- ERBB2 (erb-b2 receptor tyrosine kinase 2)
- ATXN10 (ataxin 10)
- ARHGAP35 (Rho GTPase activating protein 35)
- ZPBP (zona pellucida binding protein)
- NUBP2 (NUBP iron-sulfur cluster assembly factor 2, cytosolic)
- ELAVL1 (ELAV like RNA binding protein 1)
- API5 (apoptosis inhibitor 5)
- FTSJ1 (FtsJ RNA 2'-O-methyltransferase 1)
- PKLR (pyruvate kinase L/R)
- ARID5B (AT-rich interaction domain 5B)
- GNL3L (G protein nucleolar 3 like)
- ATRX (ATRX chromatin remodeler)
- CD164 (CD164 molecule)
- NUS1P3 (NUS1 pseudogene 3)
- ITPKC (inositol-trisphosphate 3-kinase C)
- XK (X-linked Kx blood group antigen, Kell and VPS13A binding protein)
- SMYD3 (SET and MYND domain containing 3)
- ZZEF1 (zinc finger ZZ-type and EF-hand domain containing 1)
- XPO7 (exportin 7)
- SOX11 (SRY-box transcription factor 11)
- ZRSR2 (zinc finger CCCH-type, RNA binding motif and serine/arginine rich 2)
- NALF2 (NALCN channel auxiliary factor 2)
- ZYX (zyxin)
- ZNF839 (zinc finger protein 839)
- TIPARP (TCDD inducible poly(ADP-ribose) polymerase)
- AQP1 (aquaporin 1 (Colton blood group))
- MTFR1 (mitochondrial fission regulator 1)
- ARMH3 (armadillo like helical domain containing 3)
- SKIC2 (SKI2 subunit of superkiller complex)
- CLIC4 (CLIC family member 4)
- SLC38A6 (solute carrier family 38 member 6)
- CHRNG (cholinergic receptor nicotinic gamma subunit)
- EHD1 (EH domain containing 1)
- CCDC170 (coiled-coil domain containing 170)
- ETF1 (eukaryotic translation termination factor 1)
- HHLA1 (HHLA1 neighbor of OC90)
- ZSCAN16 (zinc finger and SCAN domain containing 16)
- BAIAP3 (BAI1 associated protein 3)
- LDAH (lipid droplet associated hydrolase)
- SRC (SRC proto-oncogene, non-receptor tyrosine kinase)
- FKBP4 (FKBP prolyl isomerase 4)
- PGRMC1 (progesterone receptor membrane component 1)
- PHKB (phosphorylase kinase regulatory subunit beta)
- ZSCAN12 (zinc finger and SCAN domain containing 12)
- HESX1 (HESX homeobox 1)
- CTRB2 (chymotrypsinogen B2)
- GINS1 (GINS complex subunit 1)
- ZNF84 (zinc finger protein 84)
- RECK (reversion inducing cysteine rich protein with kazal motifs)
- LINC01565 (long independently transcribed non-coding RNA 1565)
- CYP2A6 (cytochrome P450 family 2 subfamily A member 6)
- LDHC (lactate dehydrogenase C)
- ZP2 (zona pellucida glycoprotein 2)
- ATXN7L1 (ataxin 7 like 1)
